Organism: Mus musculus
Source: Enrichr library RNAseq Automatic GEO Signatures Mouse
Set type: genes differentially expressed between conditions of a GEO RNA-seq study

Up-regulated or higher (250):
2210017I01Rik, 4930512M02Rik, 6030445D17Rik, 9930111J21Rik2, A530064D06RIK, Abca12, Abhd18, AC182748.2, Accs, Ache, Acsl6, Adam28, Adam32, Adam9, Adamts18, Agpat4, Aicda, Ak1, Aldh3b3, Ankmy2, Anxa4, Aox3, Arid5b, Ark2c, Arsi,
Art2b, Asic2, Asxl3, Atp2b4, B430203G13Rik, Bicd1, Btn1a1, Bud23, Ca5b, Cacna1e, Cacna1i, Cacna2d2, Cacng4, Caps2, Cars1, Cckar, Cd46, Cd47, Cdh2, Ces2b, Cfap251, Chst1, Chst3, CK137956, Clic5,
Cntn1, Cog7, Cpne3, Cpt1a, Crb1, Csn3, Csnk2a1-ps3, Ctnna2, D630023F18Rik, Dennd1b, Disp2, Dnajc6, Drp2, Eif2a, Elavl3, Endod1, Entpd7, Epha4, Esp6, Fam3d, Fat3, Fzd8, G430049J08Rik, Gadl1, Gdap1,
Gfra2, Gm11960, Gm12185, Gm12584, Gm13255, Gm13517, Gm14542, Gm15011, Gm15280, Gm15501, Gm15604, Gm16204, Gm17333, GM17555, Gm17970, Gm18716, GM20699, GM21962, Gm3055, Gm37515, Gm42715, Gm42857, Gm43498, Gm43540, Gm4366,
Gm43941, Gm44984, Gm4791, Gm57858, Gm6645, Gm7389, Gm9696, GM9747, Gpr180, Gpt2, Grap2, Gria2, Grk4, Hdac9, Hsd3b2, Hspa12a, Il7r, Insm1, Itga4, Itpripl2, Kcnk3, Kcnq3, Kidins220, Klre1, Ksr2,
Lemd1, Lgals12, Lingo1, Lonrf2, Loxl2, Lrrk1, Lrrtm4, Lxn, Ly6c2, Ly86, Map1b, Mapk8ip2, Ebf3, Matcap1, Mgam, Mon1b, Mrap2, Mro, Muc5b, Myo3b, Naaladl2, Nat8f6, Nkain3, Nkx2-9, Nrxn1,
Ntm, Ntrk2, Odad1, Or5b125-ps1, Osbp2, Otog, P4ha2, Parva, Pcdhb13, Pecam1, Pi15, Pign, Pkhd1, Pkib, Pkp1, Pkp3, Pla2g3, Plcxd2, Plekha2, Ccn3, Pot1b, Potefam3a, Pou2f2, Ppp1r14c, Ppp2r5a,
Prop1, Prps2, Ptpn18, Ptpn5, Ptpro, Pwwp2b, Rap2a, Rasgrf1, Rassf2, Rcor3, Rdh1, Rgs17, Rgs7bp, Rnase10, Rnd1, Rnf152, RP24-462N24.2, Rpgrip1, Rpl30-ps9, Rps8-ps3, Rslcan18, Rtbdn, Sack1c, Satb2, Sdccag8,
Serpina9, Shank2, Sis, Slc12a5, Slc22a8, Slc66a3, Slc7a13, Slfn9, Slit1, Slx1b, Snhg11, Sp110-ps1, Spart, St6galnac5, St8sia3, Stc2, Ston1, Stra8, Stx1b, Stxbp6, Styk1, Sult2a8, Tars3, Tet1, Thrb,
Thrsp, Tmem74, Tmprss11b, Tnfrsf21, Tns4, Tox2, Trabd2b, Trim12a, Triml1, Trp53i11, Trpm2, Trpv2, Ube2u, Unc45b, Uty, Vipr2, Vwa5b2, Wdr37, Xrcc4, Xylt1, Zbtb34, Zc3h7a, Zfp277, Zfp395, Zfpm2

Down-regulated or lower (250):
2610318N02Rik, 2900026A02Rik, 4833439L19Rik, 5830417I10Rik, A430005L14Rik, Aar2, Abcb6, Actr6, Acy1, Arhgef39, Asb4, Aspm, Atp5if1, Atp8b2, Atxn7l3b, Aurka, Banf1, Bhlhe40, Bltp2, Brk1, Btbd18, Cables2, Cacnb1, Camsap1, Capza1,
Cbarp, Cbx5, Ccdc107, Ccdc92, Ccnf, Cdc25a, Cdc6, Cdca3, Chd4, Cilp2, Ckap2l, Clcf1, Cnih2, Cnot3, Cntd1, Cox7a2, Cpsf1, Csnk2a1, Dbi, Dcp1a, Dek, Dgcr2, Dgka, Dido1, Dmap1,
Dmrtb1, Dnaaf3, Dot1l, Dpf1, Dtx2, Dusp6, E2f2, Efs, Egr1, Eif1b, Eif4ebp2, Elavl2, Emb, Emg1, Ensa, Epop, Errfi1, Espl1, Ess2, Etf1, Etfbkmt, Etv4, Fjx1, Foxm1, Foxr1,
Gcat, Gemin5, Ggact, Gid8, Gm10146, Gm11627, Gm20458, Gm20683, GM20721, Gm2223, Gm38317, Gmppb, Gna11, Gpatch3, Gpn2, Gtf2h3, Gtf3a, Gsr, H1f2, H2bc7, H3c1, H3c10, H4c1, H4c12, H4c3,
Haus4, Hip1, Hmgb1, Hmgn1, Hnrnpul1, Hs3st3b1, Hsf1, Hspa1b, Ifnar1, Impdh1, Ints1, Itpkc, Kat7, Kbtbd8, Kdm5a, Kif20a, Klf9, Kpna1, Kpnb1, Krt24, Lig1, Lsm2, Marchf8, Meioc, Mical3,
Mlec, Mllt6, Mov10, Mrc1, Mrpl28, Mrpl37, Mrpl40, Mrpl41, Mtmr14, Nacc1, Ncor2, Ndor1, Nelfb, Nelfcd, Nell2, Nherf1, Nme4, Nop53, Nptx2, Nr4a1, Nr5a2, Nxt1, Osbp, Pabpn1, Pafah1b2,
Pam16, Pcdh12, Pdx1, Per2, Pgap6, Phb2, Phc1, Phpt1, Pif1, Pip4k2b, Ppp2r5d, Prdx1, Prr3, Prune1, Psmb7, Psmd3, Ptbp1, Pwwp4b, Rad18, Ranbp1, Rangrf, Rasl11a, Rbm24, Rcc2, Rce1,
Rnf19b, Rnf25, Rnf44, Rnps1, Rpa3, Rpl14, Rpl29, Rpl8, Rps4l, Rps6ka6, Rxrb, Samd1, Sars2, Sdc4, Sdf2l1, Serinc5, Serpine1, Skp2, Slc72a1, Smarcc1, Smg5, Snrpa, Snrpd2, Snx14, Spcs2,
Spint2, Ssbp1, Ssc4d, Stmn1, Sycp1, Syncrip, Tars2, Tbcb, Tbl3, Tbpl1, Tecr, Tefm, Thap1, Thoc3, Tle3, Tmem198b, Tmtc1, Tob2, Traf7, Trim28, Tuba1c, Tubb4b, Txlna, Txnrd1, U2af2,
Uba2, Ubc, Ube2l3, Ube2s, Ubl3, Ublcp1, Ung, Urb1, Usf1, Uspl1, Utp18, Vars1, Vps25, Wbp11, Xlr5c, Xrcc2, Yeats4, Zdhhc18, Zfp217, Zfp664, Zfp740, Zgrf1, Zmynd19, Znhit2, Zscan21

Gene set: Biological Mov10 Mammalian Germ GSE102303 1
Study: GSE102303
